Gene list: 5253409-844
Species: Homo sapiens
Database: Harmonizome dataset CMAP Signatures of Differentially Expressed Genes for Small Molecules
Set type: small molecule perturbation
Association: gene-small molecule associations by differential expression of gene following small molecule perturbation
Measurement: gene expression by microarray

Increased expression (99):
- GOSR2 (golgi SNAP receptor complex member 2)
- MYO1E (myosin IE)
- AREG (amphiregulin)
- PMAIP1 (phorbol-12-myristate-13-acetate-induced protein 1)
- ID1 (inhibitor of DNA binding 1)
- KLF4 (KLF transcription factor 4)
- MAFG (MAF bZIP transcription factor G)
- ETV5 (ETS variant transcription factor 5)
- SAMD4A (sterile alpha motif domain containing 4A)
- CYP1A2 (cytochrome P450 family 1 subfamily A member 2)
- ZSCAN2 (zinc finger and SCAN domain containing 2)
- RAB6B (RAB6B, member RAS oncogene family)
- CSNK1G1 (casein kinase 1 gamma 1)
- PDLIM7 (PDZ and LIM domain 7)
- ST3GAL1 (ST3 beta-galactoside alpha-2,3-sialyltransferase 1)
- USP27X (ubiquitin specific peptidase 27 X-linked)
- CYP1A1 (cytochrome P450 family 1 subfamily A member 1)
- ID3 (inhibitor of DNA binding 3)
- LDLR (low density lipoprotein receptor)
- EIF5A2 (eukaryotic translation initiation factor 5A2)
- SLC7A11 (solute carrier family 7 member 11)
- UBQLN4 (ubiquilin 4)
- S100A2 (S100 calcium binding protein A2)
- H3C2 (H3 clustered histone 2)
- HSPA6 (heat shock protein family A (Hsp70) member 6)
- BAGE (B melanoma antigen)
- RSL1D1 (ribosomal L1 domain containing 1)
- HSPH1 (heat shock protein family H (Hsp110) member 1)
- FOS (Fos proto-oncogene, AP-1 transcription factor subunit)
- MBTPS2 (membrane bound transcription factor peptidase, site 2)
- ID4 (inhibitor of DNA binding 4)
- OSMR (oncostatin M receptor)
- HMOX1 (heme oxygenase 1)
- SIAH1 (siah E3 ubiquitin protein ligase 1)
- ANXA1 (annexin A1)
- GEM (GTP binding protein overexpressed in skeletal muscle)
- FAM50B (family with sequence similarity 50 member B)
- RANBP1 (RAN binding protein 1)
- AAK1 (AP2 associated kinase 1)
- RUFY3 (RUN and FYVE domain containing 3)
- CACTIN (cactin, spliceosome C complex subunit)
- DLX2 (distal-less homeobox 2)
- DDIT3 (DNA damage inducible transcript 3)
- SLC7A1 (solute carrier family 7 member 1)
- SH3BGR (SH3 domain binding glutamate rich protein)
- EGR1 (early growth response 1)
- UBOX5 (U-box domain containing 5)
- ARHGEF1 (Rho guanine nucleotide exchange factor 1)
- SMC1A (structural maintenance of chromosomes 1A)
- FOSL1 (FOS like 1, AP-1 transcription factor subunit)
- CRELD1 (CRELD disulfide isomerase 1)
- CST6 (cystatin E/M)
- SERPINH1 (serpin family H member 1)
- TMEM63A (transmembrane protein 63A)
- HBEGF (heparin binding EGF like growth factor)
- JUN (Jun proto-oncogene, AP-1 transcription factor subunit)
- CYP1B1 (cytochrome P450 family 1 subfamily B member 1)
- CRYAB (crystallin alpha B)
- IQCK (IQ motif containing K)
- IPO8 (importin 8)
- CES2 (carboxylesterase 2)
- LTB4R (leukotriene B4 receptor)
- CLSTN2 (calsyntenin 2)
- RAB11B (RAB11B, member RAS oncogene family)
- ICAM1 (intercellular adhesion molecule 1)
- SLC6A6 (solute carrier family 6 member 6)
- VIPR1 (vasoactive intestinal peptide receptor 1)
- DNAJB4 (DnaJ heat shock protein family (Hsp40) member B4)
- ST3GAL5 (ST3 beta-galactoside alpha-2,3-sialyltransferase 5)
- DHRS2 (dehydrogenase/reductase 2)
- NEAT1 (nuclear paraspeckle assembly transcript 1)
- IER5 (immediate early response 5)
- CLCN6 (Cl-/H+ antiporter 6)
- MAFF (MAF bZIP transcription factor F)
- NSD3 (nuclear receptor binding SET domain protein 3)
- PDXK (pyridoxal kinase)
- EPB41L5 (erythrocyte membrane protein band 4.1 like 5)
- DNAJC28 (DnaJ heat shock protein family (Hsp40) member C28)
- DDIT4 (DNA damage inducible transcript 4)
- TWF1 (twinfilin actin binding protein 1)
- CSRP2 (cysteine and glycine rich protein 2)
- RNF24 (ring finger protein 24)
- INHBE (inhibin subunit beta E)
- DNAJB1 (DnaJ heat shock protein family (Hsp40) member B1)
- AHCYL2 (adenosylhomocysteinase like 2)
- CACYBP (calcyclin binding protein)
- ATF3 (activating transcription factor 3)
- ETS2 (ETS proto-oncogene 2, transcription factor)
- IRF6 (interferon regulatory factor 6)
- MLX (MAX dimerization protein MLX)
- VLDLR (very low density lipoprotein receptor)
- ALDH1A3 (aldehyde dehydrogenase 1 family member A3)
- ENGASE (endo-beta-N-acetylglucosaminidase)
- INPP5B (inositol polyphosphate-5-phosphatase B)
- KLF6 (KLF transcription factor 6)
- GADD45A (growth arrest and DNA damage inducible alpha)
- TNFRSF21 (TNF receptor superfamily member 21)
- PPT2 (palmitoyl-protein thioesterase 2)
- TIPARP (TCDD inducible poly(ADP-ribose) polymerase)

Decreased expression (99):
- RNF170 (ring finger protein 170)
- WDR4 (WDR4 tRNA N7-guanosine methyltransferase non-catalytic subunit)
- GNAZ (G protein subunit alpha z)
- MAP3K6 (mitogen-activated protein kinase kinase kinase 6)
- SLC25A28 (solute carrier family 25 member 28)
- MYO19 (myosin XIX)
- IRF2BP1 (interferon regulatory factor 2 binding protein 1)
- SREK1IP1 (SREK1 interacting protein 1)
- CRLF1 (cytokine receptor like factor 1)
- NPY1R (neuropeptide Y receptor Y1)
- CGREF1 (cell growth regulator with EF-hand domain 1)
- EEF2KMT (eukaryotic elongation factor 2 lysine methyltransferase)
- SUZ12P1 (SUZ12 pseudogene 1)
- BBS10 (Bardet-Biedl syndrome 10)
- MXD3 (MAX dimerization protein 3)
- TRIM5 (tripartite motif containing 5)
- SNX15 (sorting nexin 15)
- USP5 (ubiquitin specific peptidase 5)
- PTDSS2 (phosphatidylserine synthase 2)
- RNPEPL1 (arginyl aminopeptidase like 1)
- PTTG3P (pituitary tumor-transforming 3, pseudogene)
- TMEM254 (transmembrane protein 254)
- GPX2 (glutathione peroxidase 2)
- MINDY1 (MINDY lysine 48 deubiquitinase 1)
- PDZK1 (PDZ domain containing 1)
- RNF123 (ring finger protein 123)
- ZNF250 (zinc finger protein 250)
- JAK2 (Janus kinase 2)
- BAHCC1 (BAH domain and coiled-coil containing 1)
- KRT15 (keratin 15)
- TUBA3C (tubulin alpha 3c)
- ARMC6 (armadillo repeat containing 6)
- ZC3H3 (zinc finger CCCH-type containing 3)
- FILIP1L (filamin A interacting protein 1 like)
- RPRM (reprimo, TP53 dependent G2 arrest mediator homolog)
- XYLT2 (xylosyltransferase 2)
- FMO4 (flavin containing dimethylaniline monoxygenase 4)
- STAG3 (STAG3 cohesin complex component)
- STAG3L4 (STAG3 cohesin complex component like 4 (pseudogene))
- CINP (cyclin dependent kinase 2 interacting protein)
- TCTN2 (tectonic family member 2)
- SLC12A5 (solute carrier family 12 member 5)
- BEX4 (brain expressed X-linked 4)
- STEEP1 (STING1 ER exit protein 1)
- B3GALT4 (beta-1,3-galactosyltransferase 4)
- ZSCAN31 (zinc finger and SCAN domain containing 31)
- ZNF574 (zinc finger protein 574)
- ZNF85 (zinc finger protein 85)
- PLEKHG6 (pleckstrin homology and RhoGEF domain containing G6)
- ZNF141 (zinc finger protein 141)
- CPPED1 (calcineurin like phosphoesterase domain containing 1)
- CIDEC (cell death inducing DFFA like effector c)
- GNA14 (G protein subunit alpha 14)
- ZNF74 (zinc finger protein 74)
- MCPH1 (microcephalin 1)
- ARHGEF17 (Rho guanine nucleotide exchange factor 17)
- COL4A5 (collagen type IV alpha 5 chain)
- GPATCH2L (G-patch domain containing 2 like)
- RHBG (Rh family B glycoprotein)
- RTL10 (retrotransposon Gag like 10)
- ZNF211 (zinc finger protein 211)
- TUBGCP5 (tubulin gamma complex component 5)
- LRRC37A2 (leucine rich repeat containing 37 member A2)
- ZNF268 (zinc finger protein 268)
- VGF (VGF nerve growth factor inducible)
- MFAP2 (microfibril associated protein 2)
- GUSBP3 (GUSB pseudogene 3)
- ALG12 (ALG12 alpha-1,6-mannosyltransferase)
- ZNF665 (zinc finger protein 665)
- PIGZ (phosphatidylinositol glycan anchor biosynthesis class Z (Gwada blood group))
- SP1 (Sp1 transcription factor)
- CCDC85C (coiled-coil domain containing 85C)
- FGF23 (fibroblast growth factor 23)
- LRIG2 (leucine rich repeats and immunoglobulin like domains 2)
- PPP1R3C (protein phosphatase 1 regulatory subunit 3C)
- BTF3P12 (basic transcription factor 3 pseudogene 12)
- USB1 (U6 snRNA biogenesis phosphodiesterase 1)
- NACA4P (NACA family member 4, pseudogene)
- GTF3C5 (general transcription factor IIIC subunit 5)
- IL17RA (interleukin 17 receptor A)
- ZNF813 (zinc finger protein 813)
- CABP2 (calcium binding protein 2)
- SPON2 (spondin 2)
- KAT2A (lysine acetyltransferase 2A)
- MANEA (mannosidase endo-alpha)
- CHST12 (carbohydrate sulfotransferase 12)
- SCML2 (Scm polycomb group protein like 2)
- RAB23 (RAB23, member RAS oncogene family)
- PIGH (phosphatidylinositol glycan anchor biosynthesis class H)
- MAP1S (microtubule associated protein 1S)
- VCPIP1 (valosin containing protein interacting protein 1)
- TGFBRAP1 (transforming growth factor beta receptor associated protein 1)
- BMP4 (bone morphogenetic protein 4)
- PDE6C (phosphodiesterase 6C)
- MRPL44 (mitochondrial ribosomal protein L44)
- ZNF551 (zinc finger protein 551)
- MT1H (metallothionein 1H)
- IFT140 (intraflagellar transport 140)
- ZNF552 (zinc finger protein 552)
